Set: CPC004 HCC515 24H-chloroxine-10.0
Species: Homo sapiens
Database: Enrichr library LINCS L1000 Chem Pert
Set type: genes differentially expressed after treatment with a drug or compound
Resource: https://clue.io/

Up-regulated or higher (94):
- ACTG1 (actin gamma 1)
- ADCY2 (adenylate cyclase 2)
- ALDH18A1 (aldehyde dehydrogenase 18 family member A1)
- AMDHD2 (amidohydrolase domain containing 2)
- APOC4 (apolipoprotein C4)
- APOD (apolipoprotein D)
- APOE (apolipoprotein E)
- ASB4 (ankyrin repeat and SOCS box containing 4)
- ASGR2 (asialoglycoprotein receptor 2)
- ASH1L (ASH1 like histone lysine methyltransferase)
- ASRGL1 (asparaginase and isoaspartyl peptidase 1)
- ATP2B1 (ATPase plasma membrane Ca2+ transporting 1)
- ATP6V0E1 (ATPase H+ transporting V0 subunit e1)
- ATP7A (ATPase copper transporting alpha)
- ATXN2L (ataxin 2 like)
- BCR (BCR activator of RhoGEF and GTPase)
- BHMT (betaine--homocysteine S-methyltransferase)
- BRCA2 (BRCA2 DNA repair associated)
- BTF3P11 (basic transcription factor 3 pseudogene 11)
- C2CD5 (C2 calcium dependent domain containing 5)
- C2orf68 (chromosome 2 open reading frame 68)
- C2orf72 (chromosome 2 open reading frame 72)
- CA14 (carbonic anhydrase 14)
- CCL25 (C-C motif chemokine ligand 25)
- CCR9 (C-C motif chemokine receptor 9)
- CD7 (CD7 molecule)
- CDC14B (cell division cycle 14B)
- CDH3 (cadherin 3)
- CDHR1 (cadherin related family member 1)
- CEP72 (centrosomal protein 72)
- CEP76 (centrosomal protein 76)
- CERS4 (ceramide synthase 4)
- CHRNG (cholinergic receptor nicotinic gamma subunit)
- CHST3 (carbohydrate sulfotransferase 3)
- CLCN4 (Cl-/H+ antiporter 4)
- CLN8 (CLN8 transmembrane ER and ERGIC protein)
- COL8A2 (collagen type VIII alpha 2 chain)
- CPA4 (carboxypeptidase A4)
- CPNE6 (copine 6)
- CREB1 (cAMP responsive element binding protein 1)
- CROCC (ciliary rootlet coiled-coil, rootletin)
- CRX (cone-rod homeobox)
- DCAF10 (DDB1 and CUL4 associated factor 10)
- DLEC1 (DLEC1 cilia and flagella associated protein)
- DNAH9 (dynein axonemal heavy chain 9)
- DRD2 (dopamine receptor D2)
- ELAVL1 (ELAV like RNA binding protein 1)
- ELK1 (ETS transcription factor ELK1)
- ENPP1 (ectonucleotide pyrophosphatase/phosphodiesterase 1)
- EPOR (erythropoietin receptor)
- ERLIN1 (ER lipid raft associated 1)
- ESR1 (estrogen receptor 1)
- FAM149B1 (family with sequence similarity 149 member B1)
- FBXO9 (F-box protein 9)
- FDFT1 (farnesyl-diphosphate farnesyltransferase 1)
- FLNA (filamin A)
- FLT1 (fms related receptor tyrosine kinase 1)
- FRZB (frizzled related protein)
- GRID2 (glutamate ionotropic receptor delta type subunit 2)
- GZMK (granzyme K)
- HEMK1 (HemK methyltransferase 1, mitochondrial release factors N(5)-glutamine)
- HSD17B11 (hydroxysteroid 17-beta dehydrogenase 11)
- HTR5A (5-hydroxytryptamine receptor 5A)
- ITGA2B (integrin subunit alpha 2b)
- ITGB3 (integrin subunit beta 3)
- JPT2 (Jupiter microtubule associated homolog 2)
- JUN (Jun proto-oncogene, AP-1 transcription factor subunit)
- LRFN4 (leucine rich repeat and fibronectin type III domain containing 4)
- MAIP1 (matrix AAA peptidase interacting protein 1)
- MVB12B (multivesicular body subunit 12B)
- OXSM (3-oxoacyl-ACP synthase, mitochondrial)
- PMM2 (phosphomannomutase 2)
- PPARG (peroxisome proliferator activated receptor gamma)
- PRAF2 (PRA1 domain family member 2)
- PTK2B (protein tyrosine kinase 2 beta)
- PTPRC (protein tyrosine phosphatase receptor type C)
- RAB27A (RAB27A, member RAS oncogene family)
- RAC2 (Rac family small GTPase 2)
- RAP1GAP (RAP1 GTPase activating protein)
- RBM15B (RNA binding motif protein 15B)
- SGF29 (SAGA complex associated factor 29)
- SH3BP5 (SH3 domain binding protein 5)
- SLC27A3 (solute carrier family 27 member 3)
- SMC1A (structural maintenance of chromosomes 1A)
- SNCA (synuclein alpha)
- SYK (spleen associated tyrosine kinase)
- SYNGR3 (synaptogyrin 3)
- TRIM13 (tripartite motif containing 13)
- UBQLN2 (ubiquilin 2)
- UTP25 (UTP25 small subunit processome component)
- WASHC3 (WASH complex subunit 3)
- ZNF821 (zinc finger protein 821)
- ZNF839 (zinc finger protein 839)
- ZNRF4 (zinc and ring finger 4)

Down-regulated or lower (73):
MOG, ZNF783, ZNF79, COX7A2, RPS16, GPRASP3, KLHL23, COPS7B, ZNHIT3, SYNRG, DNAAF2, IDH3G, NIT1, CREB3L1, ALDH1A2, ERG, GTF2A1, ARTN, EGFR, ETF1, HAVCR1, AAK1, CALR, GFAP, PRUNE1,
NPM1, DAXX, CR2, ARF6, NPM3, ZNHIT6, DTNA, NTRK2, ADGRA2, COPS8, DPYSL4, GFI1B, CLCNKB, CLN3, ASB1, ISL1, SHTN1, ABHD2, OXCT1, GTF2E2, ECEL1, EHMT1, ASPN, GATA3, BRD3OS,
CRB1, GTPBP4, ADAMTS2, CDK10, FOXG1, P2RY13, CCL5, PDE4DIP, TAPBPL, EPRS1, DSCC1, DUSP7, PPP1R17, AKTIP, ZNF787, HSPH1, MELK, ADAMTS8, EIF4G1, CBLB, MPP3, ZNHIT2, APRT
